Gene set: CPC010 HCC515 6H-cladribine-10.0
Species: Homo sapiens
Database: Enrichr library LINCS L1000 Chem Pert
Set type: genes differentially expressed after treatment with a drug or compound
Resource: https://clue.io/

Up-regulated or higher (41):
ACO2, ADAMTS7, AMDHD2, AQP1, ARHGAP33, ARL6IP1, ATP8B2, BCL2, BCLAF1, CACNG4, CALU, CCR9, CD44, CDC27, CDK10, CTRL, DGCR11, DSG2, DUT, ECEL1, EIF1AX, EZH1, GLI2, GLP2R, HOMER2,
IDE, IL6ST, JPT2, LAP3, LARP4, NABP1, NPR2, NVL, PRPF18, RETREG2, SH3BP5, SYK, TRPM3, UBQLN2, UTP14A, ZNF10

Down-regulated or lower (25):
- ZNF821 (zinc finger protein 821)
- BLOC1S1 (biogenesis of lysosomal organelles complex 1 subunit 1)
- ADAR (adenosine deaminase RNA specific)
- ZNF83 (zinc finger protein 83)
- ACO2 (aconitase 2)
- GABRA6 (gamma-aminobutyric acid type A receptor subunit alpha6)
- DAXX (death domain associated protein)
- CRB1 (crumbs cell polarity complex component 1)
- COPS7B (COP9 signalosome subunit 7B)
- ARHGAP25 (Rho GTPase activating protein 25)
- RRP1B (ribosomal RNA processing 1B)
- COMMD4 (COMM domain containing 4)
- AGBL5 (AGBL carboxypeptidase 5)
- CENPM (centromere protein M)
- PIGF (phosphatidylinositol glycan anchor biosynthesis class F)
- AP3S2 (adaptor related protein complex 3 subunit sigma 2)
- GNL3L (G protein nucleolar 3 like)
- CEP135 (centrosomal protein 135)
- GJB3 (gap junction protein beta 3)
- ATF4 (activating transcription factor 4)
- ABHD2 (abhydrolase domain containing 2, acylglycerol lipase)
- CD33 (CD33 molecule)
- NAV2 (neuron navigator 2)
- HESX1 (HESX homeobox 1)
- BLNK (B cell linker)
